Set: LJP006 HEPG2 24H-AZD-7762-3.33
Species: Homo sapiens
Database: Enrichr library LINCS L1000 Chem Pert
Set type: genes differentially expressed after treatment with a drug or compound
Resource: https://clue.io/

Up-regulated or higher (36):
- ABCA1 (ATP binding cassette subfamily A member 1)
- ABCG1 (ATP binding cassette subfamily G member 1)
- ADAMTS1 (ADAM metallopeptidase with thrombospondin type 1 motif 1)
- ADH1B (alcohol dehydrogenase 1B (class I), beta polypeptide)
- ADRB2 (adrenoceptor beta 2)
- APOL1 (apolipoprotein L1)
- C6orf62 (chromosome 6 open reading frame 62)
- CCP110 (centriolar coiled-coil protein 110)
- CDKN1A (cyclin dependent kinase inhibitor 1A)
- CFD (complement factor D)
- CSGALNACT1 (chondroitin sulfate N-acetylgalactosaminyltransferase 1)
- CYBB (cytochrome b-245 beta chain)
- DST (dystonin)
- DUSP22 (dual specificity phosphatase 22)
- GAB2 (GRB2 associated binding protein 2)
- GABARAPL1 (GABA type A receptor associated protein like 1)
- GPNMB (glycoprotein nmb)
- GRIA2 (glutamate ionotropic receptor AMPA type subunit 2)
- HSPB8 (heat shock protein family B (small) member 8)
- ID2 (inhibitor of DNA binding 2)
- KCNMA1 (potassium calcium-activated channel subfamily M alpha 1)
- KLF4 (KLF transcription factor 4)
- KLF9 (KLF transcription factor 9)
- MAF (MAF bZIP transcription factor)
- MAN2B1 (mannosidase alpha class 2B member 1)
- MFAP5 (microfibril associated protein 5)
- NR1D2 (nuclear receptor subfamily 1 group D member 2)
- NRN1 (neuritin 1)
- PLPP1 (phospholipid phosphatase 1)
- PTCH1 (patched 1)
- RELB (RELB proto-oncogene, NF-kB subunit)
- SLC26A2 (solute carrier family 26 member 2)
- STC1 (stanniocalcin 1)
- TFF1 (trefoil factor 1)
- TNFAIP2 (TNF alpha induced protein 2)
- TWF2 (twinfilin actin binding protein 2)

Down-regulated or lower (37):
- ABLIM1 (actin binding LIM protein 1)
- CD200 (CD200 molecule)
- CD24 (CD24 molecule)
- CTNND1 (catenin delta 1)
- DCN (decorin)
- EIF5A (eukaryotic translation initiation factor 5A)
- ERGIC2 (ERGIC and golgi 2)
- EZR (ezrin)
- FSTL1 (follistatin like 1)
- GAL (galanin and GMAP prepropeptide)
- GOLT1B (golgi transport 1B)
- IGHD (immunoglobulin heavy constant delta)
- IGHM (immunoglobulin heavy constant mu)
- IGKC (immunoglobulin kappa constant)
- IGKV1-5 (immunoglobulin kappa variable 1-5)
- IGKV4-1 (immunoglobulin kappa variable 4-1)
- IGL (immunoglobulin lambda locus)
- IGLJ3 (immunoglobulin lambda joining 3)
- LPCAT1 (lysophosphatidylcholine acyltransferase 1)
- MCM2 (minichromosome maintenance complex component 2)
- MCM6 (minichromosome maintenance complex component 6)
- MREG (melanoregulin)
- MRPS35 (mitochondrial ribosomal protein S35)
- MTHFD1 (methylenetetrahydrofolate dehydrogenase, cyclohydrolase and formyltetrahydrofolate synthetase 1)
- PCCB (propionyl-CoA carboxylase subunit beta)
- PHLDA1 (pleckstrin homology like domain family A member 1)
- PI3 (peptidase inhibitor 3)
- PON2 (paraoxonase 2)
- POU2AF1 (POU class 2 homeobox associating factor 1)
- PRKAR2B (protein kinase cAMP-dependent type II regulatory subunit beta)
- RARRES2 (retinoic acid receptor responder 2)
- RBP1 (retinol binding protein 1)
- S100A7 (S100 calcium binding protein A7)
- SERPINE2 (serpin family E member 2)
- SLC16A3 (solute carrier family 16 member 3)
- SPRY1 (sprouty RTK signaling antagonist 1)
- TUBB2A (tubulin beta 2A class IIa)
